Gene set: ESR1 knockdown 96h A375
Species: Homo sapiens
Database: Enrichr library L1000 Kinase and GPCR Perturbations
Set type: genes differentially expressed after knockdown, knockout, mutation or overexpression of the named gene
Resource: https://clue.io/

Up-regulated or higher (300):
PPIA, EXTL1, PHF3, NAALAD2, LRP2BP, ZNF654, MOG, FAM106A, PCDHGA11, H6PD, EPHA3, OTOF, ZXDB, GNRHR, EMC1, PCDH11Y, SPO11, GPR45, GRK1, TAS2R14, EXOC7, TRMT9B, KCNE2, BLCAP, CSH1,
IFNA10, PFDN4, ZNF197, GH2, KRT19P2, CDH15, PLA2G2F, TRIP11, IFNA2, OR12D2, KIF17, LRRN2, EIF4EBP1, CTIF, TEX12, BTRC, TBX5, MASP2, KRTAP2-4, ZNF3, LOC100127886, CROCCP3, VEZT, MAGEB1, NSUN7,
RBMY2FP, DNAH2, LDHB, PITPNM3, ASCC3, LRCH1, ARHGEF12, INSL6, SP3P, TMEM238L, STAT1, NMT1, KNL1, RPS17, NOVA2, OBI1, PTGDR2, PSG11, ATXN3L, DDX27, ZC3H15, NYX, SAP30BP, SLC25A30, PSMA7,
LOC100507164, CCDC30, ZFYVE9, TET3, SIKE1, IGF2BP2, SLCO1A2, PHB1, SLC4A5, GNL3LP1, PDE6B, CPLANE2, RFPL3S, LINC00837, TFE3, RAD52, ZNF667, SSX3, PCDHGA1, PDE5A, PAPOLB, ZNF222, MAP1B, PACC1, ANKRD55,
SCARB1, ZNF391, ANKRD34C, CACNA1G, H2BC11, FSHB, USP29, API5, PPBPP2, ZKSCAN3, CCNJL, RPLP1, COL19A1, ZNF79, SNRK, ABT1, ZFR2, URB1, S100A6, PODNL1, GPR12, RPS6KA6, GCNT4, SCRN3, UNC5C,
MTRF1L, PAX8, MGC2889, KDM4A, GP6, PWAR5, RASGRF1, FGF22, C1orf50, AVPR1A, CACNA1I, LOC729164, RRP7A, NTNG1, DIAPH2-AS1, PRKCG, CYRIB, RAD21L1, GARNL3, ZNF223, ZNF135, IFNA1, PDHA2, CSHL1, TSC22D2,
TMEM8B, KIAA1654, SNX13, CHRNE, GCM2, PLOD3, TLK2, WNK1, ULK4, SIX6, AGRP, LIMK2, SCN2B, CHAT, TSBP1, OR3A2, PLSCR2, SH3TC2, C22orf46P, TRPC5, SLC9A7, ZBTB7A, ETV6, RPA4, PDHX,
MAGEB3, FUT9, IFNA4, GAS8-AS1, APAF1, ACSL6, PLA2R1, FAM204A, PDZD7, MAGEL2, SLC2A4, OR3A3, GCM1, IRS4, ZNF780B, WSCD2, BRD7P3, MAGEC2, PDE6A, EIF3M, CFAP46, XCR1, PSMD2, RPL37, CT62,
GRM6, RRH, ASCL2, ABCF2, CRISP1, OR7A10, DYRK1B, RASAL2, RNF32, TERF2, PRSS50, LCOR, GPX5, VIM, ID2, AKAP4, OR3A1, NEUROG3, GNAT2, NTSR2, RRP8, ZNF460, CLCN4, MMP15, GABRA4,
CMKLR2, IFNA14, BCAP29, MTNR1A, ZNF695, GAPDHS, C5AR2, NPVF, MC3R, PSORS1C1, TEF, TRMT44, ZNF81, RNF220, MEGF8, GABARAPL3, L3MBTL1, ULBP1, AP4E1, PEX5L, ATP10B, RAB11FIP3, CCDC92, SLC12A4, GLUD2,
OR7A17, PDE12, SRSF10, ZKSCAN1, GPATCH4, OPN1SW, SSH3, SIGLEC8, ACVR1B, GPR85, STAMBPL1, IFNW1, ZNF576, MMACHC, IFNA8, MCF2, DRD3, KCNJ9, NCDN, CSDE1, S1PR2, H3-4, UBR2, SLC25A4, CYP7A1,
BRSK2, TIAM2, LINC02249, RPL39, GNAT3, RNF17, MAST1, TECPR2, HOXC10, CEBPA, IVD, SOX30, PRDM9, MTHFD2, MRPL12, ADARB2, RAB40A, WWP2, MAU2, NFE2L1, NR5A1, PIWIL2, POU1F1, QRICH1, MC5R

Down-regulated or lower (299):
A4GALT, ABCB11, ABCD4, ABCF3, ABRAXAS2, ACKR5, ACLY, ADGRF1, ADNP2, ADRA1D, ALDOAP2, ANAPC15, ANKMY1, ARHGEF16, ARR3, ASMT, ATF7, ATP2B3, BFSP1, BLVRA, BTBD7, BUB1, BUB1B, BUD31, C10orf95,
C1orf159, CA5A, CABP2, CACNA1A, CACNB1, CAPN10, CASR, CATSPERG, CCHCR1, CCNH, CCT8L2, CDC25C, CEP162, CEP55, CER1, CFAP44, CFL1, CHAF1A, CHAF1B, CHRNA2, CIAO1, CNTLN, COASY, COX16, COX8A,
CPLX2, CPNE3, CPS1-IT1, CPSF6, CRYBA1, CRYBB2, CRYGC, CSRP1, CTDSPL, CUL3, CUTC, CYCS, CYP2A7P1, DCAF15, DCLRE1A, DCTD, DKFZP434A062, DLGAP1, DLGAP2, DNASE2B, DPM2, DRP2, DTNB, DUX1, DYRK1A,
E2F1, EDRF1, EEF1A1, EEF1G, EFHC2, ELAC2, ELL, EPB41L4A-DT, ERCC6L, F2RL3, FANCC, FBXW2, FEV, FGF1, FGF6, FLJ13224, FLT4, FOXH1, FZR1, GALK1, GCGR, GJA8, GJB3, GLE1, GLRA1,
GMEB1, GP5, GPR107, GRM2, GSK3A, H2BC13, H4C13, HABP4, HDAC6, HDHD3, HGH1, HIRIP3, HJURP, HMG20B, HROB, HS2ST1, HS3ST3B1, HSD17B10, HSDL2, HTR1D, HTR5A, HTR6, IFT54, IGHG1, IGHV5-78,
IHH, IL4R, ILK, ITGB1BP1, JRK, KCNK7, KHDC4, KIF18B, KIR2DL1, KIR2DS3, KIR3DX1, KLHL1, KRT83, LGALS13, LINC01565, LLGL1, LMAN1, LOC100129648, LOC100130331, LOC100131298, LPAL2, LRRC8E, LZTS1, MADCAM1, MAP1LC3C,
MAP3K10, MAP4K2, MBD3, MC2R, MCRS1, MECR, MED25, MED27, MIA2, MIS18A, MMP27, MRE11, MRPL19, MRPS34, MTMR8, MUSK, MXD3, MYBL2, NCAPH2, NCR1, NDC1, NKX6-1, NMT2, NNMT, NOCT,
NONO, NPAS1, NPAS3, NPDC1, NPFF, NPY2R, NR6A1, NUP188, NUP214, NUP85, OPRM1, OR52A1, OSM, PAGR1, PCDHA2, PCDHB12, PCDHB17P, PCDHGB6, PDCL, PDE11A, PDGFB, PHAF1, PHOX2A, PIGC, PLA2G3,
PLP2, PPIL2, PPP1R2C, PRODH2, PRPF4, PSIP1, PSMB1, PSMG2, PSPN, PTCH2, RBBP9, RBM12B-AS1, RBM34, RECQL5, RGS11, RIBC2, RNF122, RPA2, RPL12, RPL13A, RPL19, RPL32, RPL41, RPL9, RPLP0,
RPS10, RPS13, RPS18, RPS4X, RPS6, RREB1, RUVBL1, S100G, SAP30L, SCNN1G, SCTR, SEMA4G, SEMA6C, SETD4, SFRP5, SHPK, SIVA1, SLC18A3, SLC30A5, SLC39A1, SLC66A1, SLC9A3, SMC2, SNTB2, SORBS3,
SOX1, SOX14, SPAG5, SPEF1, STX2, SUZ12, SYDE1, TAAR3P, TAFAZZIN, TBL1Y, TBX4, TCEA2, TEX13B, TFDP3, TIAL1, TIMELESS, TIMP1, TLX1, TPI1, TRAP1, TROAP, TRPC7, TRPM8, TSPY1, TUBB7P,
TWF2, UBXN1, UCHL5, UCP3, USP19, USP49, VDAC3, VENTXP1, VIPR2, VPS13A, WDR62, WNT8B, WRAP53, WRAP73, YEATS2, ZBTB1, ZFP37, ZNF142, ZNF174, ZNF324B, ZNF335, ZP2, ZSCAN12, ZSCAN32
